Organism: Homo sapiens
Source: Harmonizome dataset CMAP Signatures of Differentially Expressed Genes for Small Molecules
Set type: small molecule perturbation
Association: gene-small molecule associations by differential expression of gene following small molecule perturbation
Measurement: gene expression by microarray

Increased expression (99):
ADARB1, AHSG, ANGPTL4, APOE, B3GALNT1, BAZ2A, BEGAIN, BIN1, BORCS6, CACNB1, CDC14B, CDC42BPA, CDCP1, CDH6, CDKN1C, CFAP70, CHRM4, CLEC10A, COL10A1, CORO2B, CTAG2, CYP1A1, CYP2C9, DCAF4, DNAJC4,
DOCK9, DRD5, EFNA3, ENTPD7, EPN2, FCAR, FDXR, FERMT1, FOXD1, GNG12, GPR153, GRM6, GSK3A, GSPT1, HDAC6, HNF4A, HOXB6, HRH4, ICA1, IL11, KHDRBS3, KIF1A, KLHL36, LAMA5, LINC01558,
LRRC1, LRRC75B, MAGI1, MED25, MMP7, MPZL1, NECAB2, NEUROD1, NF2, NLRP1, NOS2, OLFML2B, OSBP2, P2RY1, PAWR, PCK1, PDE4DIP, PHLDA1, PLD2, PMEL, PON1, PRSS12, RASAL2, RET, RGSL1,
SH3BP1, SIX1, SLC12A4, SLC1A3, SLC24A1, SLC5A2, SLC7A4, SMAD3, SNCG, SOX15, SPPL2B, SV2A, SYNDIG1, THTPA, TMCC1, TSC22D2, TTC38, VPS9D1, WDR55, WSCD1, ZNF185, ZNF235, ZNF668, ZSWIM1

Decreased expression (98):
A1CF ABCC6 ACAD10 APOBEC1 APOBEC3C ARHGEF3 ARNT ARSB ASB7 AVPI1 BCKDHB CBX4 CIC CLDN15 COQ6 CORT CRABP2 CRY2 CXCR2 DDX6 DFFB DGKE DSPP DVL1 EMSY
ERMAP EVA1B FBXW4P1 FKBP5 GPX2 GRAMD1B GSPT2 GTF2A1 GTF2IRD1 H3C8 IFT56 IGFBP4 INO80D ITPKC KIF17 KIF1B LAX1 LOC390998 LOC730101 MAGEF1 MAP3K1 MBNL3 METTL2B MRPL44 MTHFS
MXD3 MYBL1 NACA2 NINJ2 NSUN6 NUBPL OMG PCYOX1 PELP1 POM121L2 PRR4 PYGB RAB33A RARS1 RPL13P5 RPP25 RSPH14 RTL8A SCGB2A2 SEMA4C SERTAD3 SGCE SLC29A3 SLC2A9 SLC3A1
SLC8B1 SMR3A SNX15 SOX12 SSBP3 TESK1 TESK2 TGFBR1 TGM5 THBS3 TMEM53 TPBG TRAIP TRANK1 TRPS1 TUBB2A UNC119 ZFP37 ZFYVE16 ZHX2 ZMYM3 ZNF329 ZNF34

Gene list: cycloserine-6139
